Organism: Rattus norvegicus
Source: Enrichr library TG GATES 2020
Set type: genes differentially expressed in rat or human cells and tissues after a compound
Resource: https://toxico.nibiohn.go.jp/english/

Genes (35):
- Hycc2 (hyccin PI4KA lipid kinase complex subunit 2)
- LOC100912167 (uncharacterized LOC100912167)
- Ston2 (stonin 2)
- Cpxm2 (carboxypeptidase X (M14 family), member 2)
- Mga (MAX dimerization protein MGA)
- Zfp451 (zinc finger protein 451)
- Tiparp (TCDD-inducible poly(ADP-ribose) polymerase)
- Akr1b15 (aldo-keto reductase family 1 member B15)
- Cdr2 (cerebellar degeneration-related protein 2)
- Rgs3 (regulator of G-protein signaling 3)
- Dusp6 (dual specificity phosphatase 6)
- Tm7sf2 (transmembrane 7 superfamily member 2)
- Greb1l (GREB1 like retinoic acid receptor coactivator)
- Dguok (deoxyguanosine kinase)
- Cish (cytokine inducible SH2-containing protein)
- Cgref1 (cell growth regulator with EF hand domain 1)
- Cep164 (centrosomal protein 164)
- Tfrc (transferrin receptor)
- Med13 (mediator complex subunit 13)
- E2f1 (E2F transcription factor 1)
- Dennd1b (DENN domain containing 1B)
- Parp4 (poly (ADP-ribose) polymerase family, member 4)
- Net1 (neuroepithelial cell transforming 1)
- Rfx3 (regulatory factor X3)
- Aqp7 (aquaporin 7)
- Ccnd1 (cyclin D1)
- Dcn (decorin)
- Wnk1 (WNK lysine deficient protein kinase 1)
- Eea1 (early endosome antigen 1)
- Ccl26 (C-C motif chemokine ligand 26)
- Trim47 (tripartite motif-containing 47)
- Dhx8 (DEAH-box helicase 8)
- Foxa2 (forkhead box A2)
- Ier3 (immediate early response 3)
- Rin2 (Ras and Rab interactor 2)

Gene set: 3d TAN
